# AA-31-OE22_10uM

Organism: Homo sapiens
Source: Harmonizome dataset NIBR DRUG-seq U2OS MoA Box Gene Expression Profiles
Set type: drug perturbation
Association: gene-drug perturbation associations by differential expression of gene following drug perturbation
Measurement: gene expression by RNA-seq

Dose=10uM, (8S,10R,13S,14S,17R)-10,13-dimethylspiro[2,8,12,14,15,16-hexahydro-1H-cyclopenta[a]phenanthrene-17,5\'-oxolane]-2\',3-dione (Novartis, 10125895)

Increased expression (50):
- TIMP1 (TIMP metallopeptidase inhibitor 1)
- LGALS1 (galectin 1)
- LGALS3BP (galectin 3 binding protein)
- PFN1 (profilin 1)
- RPL37A (ribosomal protein L37a)
- PMEPA1 (prostate transmembrane protein, androgen induced 1)
- TBCB (tubulin folding cofactor B)
- RPS15A (ribosomal protein S15a)
- FTL (ferritin light chain)
- RPS15 (ribosomal protein S15)
- SEC61G (SEC61 translocon subunit gamma)
- S100A6 (S100 calcium binding protein A6)
- TBC1D1 (TBC1 domain family member 1)
- SSR4 (signal sequence receptor subunit 4)
- ANAPC11 (anaphase promoting complex subunit 11)
- CDC20 (cell division cycle 20)
- BLVRB (biliverdin reductase B)
- RPL28 (ribosomal protein L28)
- NDUFA11 (NADH:ubiquinone oxidoreductase subunit A11)
- TMEM109 (transmembrane protein 109)
- ARF6 (ARF GTPase 6)
- RPL18 (ribosomal protein L18)
- FAAP20 (FA core complex associated protein 20)
- SNRPD2 (small nuclear ribonucleoprotein D2 polypeptide)
- PAFAH1B3 (platelet activating factor acetylhydrolase 1b catalytic subunit 3)
- RPS2 (ribosomal protein S2)
- CIB1 (calcium and integrin binding 1)
- SPOP (speckle type BTB/POZ protein)
- CALU (calumenin)
- S100A9 (S100 calcium binding protein A9)
- COX5B (cytochrome c oxidase subunit 5B)
- PPIB (peptidylprolyl isomerase B)
- CCDC85B (coiled-coil domain containing 85B)
- HMGA1 (high mobility group AT-hook 1)
- MZT2B (mitotic spindle organizing protein 2B)
- LMNA (lamin A/C)
- RPN1 (ribophorin I)
- NDUFA3 (NADH:ubiquinone oxidoreductase subunit A3)
- PSME2 (proteasome activator subunit 2)
- GATAD2A (GATA zinc finger domain containing 2A)
- DGCR6L (DiGeorge syndrome critical region gene 6 like)
- TWF2 (twinfilin actin binding protein 2)
- GADD45GIP1 (GADD45G interacting protein 1)
- PDLIM4 (PDZ and LIM domain 4)
- RPL15 (ribosomal protein L15)
- GPX4 (glutathione peroxidase 4)
- IGFBP1 (insulin like growth factor binding protein 1)
- TIMM50 (translocase of inner mitochondrial membrane 50)
- ECI1 (enoyl-CoA delta isomerase 1)
- NOP53 (NOP53 ribosome biogenesis factor)

Decreased expression (30):
- RBM3 (RNA binding motif protein 3)
- HNRNPA2B1 (heterogeneous nuclear ribonucleoprotein A2/B1)
- ERH (ERH mRNA splicing and mitosis factor)
- CPSF3 (cleavage and polyadenylation specific factor 3)
- HACD3 (3-hydroxyacyl-CoA dehydratase 3)
- DHRS2 (dehydrogenase/reductase 2)
- PRDX1 (peroxiredoxin 1)
- TUBB6 (tubulin beta 6 class V)
- PRKAA1 (protein kinase AMP-activated catalytic subunit alpha 1)
- SRSF7 (serine and arginine rich splicing factor 7)
- TPT1 (tumor protein, translationally-controlled 1)
- GNAS (GNAS complex locus)
- DNAAF3 (dynein axonemal assembly factor 3)
- PRAME (PRAME nuclear receptor transcriptional regulator)
- CDYL (chromodomain Y like)
- CBX3 (chromobox 3)
- APMAP (adipocyte plasma membrane associated protein)
- PDCD6IP (programmed cell death 6 interacting protein)
- ANXA7 (annexin A7)
- SFMBT1 (Scm like with four mbt domains 1)
- LRRC37B (leucine rich repeat containing 37B)
- SUPT7L (SPT7 like, STAGA complex subunit gamma)
- ELP3 (elongator acetyltransferase complex subunit 3)
- RPS20 (ribosomal protein S20)
- ABHD10 (abhydrolase domain containing 10, depalmitoylase)
- NDN (necdin, MAGE family member)
- CCT6A (chaperonin containing TCP1 subunit 6A)
- KTN1 (kinectin 1)
- MTHFD2 (methylenetetrahydrofolate dehydrogenase (NADP+ dependent) 2, methenyltetrahydrofolate cyclohydrolase)
- CTSL (cathepsin L)

Link: https://pubchem.ncbi.nlm.nih.gov/compound/10125895
